Set: AA-10-VR76_0.01uM
Species: Homo sapiens
Database: Harmonizome dataset NIBR DRUG-seq U2OS MoA Box Gene Expression Profiles
Description: Dose=0.01uM, Hexachlorophene, Autotaxin) Inhibitors;Large Conductance K(Ca) 1.1 (BK, maxi K+) Channel Activators;Ectonucleotide Pyrophosphatase/Phosphodiesterase 2 (ENPP2 targeting ENPP2, SDHD (Novartis, 3598)
Link: https://pubchem.ncbi.nlm.nih.gov/compound/3598
Set type: drug perturbation
Association: gene-drug perturbation associations by differential expression of gene following drug perturbation
Measurement: gene expression by RNA-seq

Increased expression (17):
- UQCRQ (ubiquinol-cytochrome c reductase complex III subunit VII)
- LSM7 (LSM7 homolog, U6 small nuclear RNA and mRNA degradation associated)
- RPS23 (ribosomal protein S23)
- UQCR10 (ubiquinol-cytochrome c reductase, complex III subunit X)
- MT1E (metallothionein 1E)
- PSMB1 (proteasome 20S subunit beta 1)
- RPL26 (ribosomal protein L26)
- FAU (FAU ubiquitin like and ribosomal protein S30 fusion)
- RPL39 (ribosomal protein L39)
- RPS17 (ribosomal protein S17)
- CHCHD2 (coiled-coil-helix-coiled-coil-helix domain containing 2)
- RPS27A (ribosomal protein S27a)
- RPLP2 (ribosomal protein lateral stalk subunit P2)
- SSR4 (signal sequence receptor subunit 4)
- DDTL (D-dopachrome tautomerase like)
- PFDN5 (prefoldin subunit 5)
- PSMA3 (proteasome 20S subunit alpha 3)

Decreased expression (10):
- NUP188 (nucleoporin 188)
- ARL2 (ARF like GTPase 2)
- VPS72 (vacuolar protein sorting 72 homolog)
- RPL3 (ribosomal protein L3)
- MTG1 (mitochondrial ribosome associated GTPase 1)
- LTBP4 (latent transforming growth factor beta binding protein 4)
- DTX2 (deltex E3 ubiquitin ligase 2)
- PKM (pyruvate kinase M1/2)
- PSMF1 (proteasome inhibitor subunit 1)
- CDIP1 (cell death inducing p53 target 1)
